KPTN
Homo sapiens, CM4AI KOLF21J CRISPRi Gene Perturbation Atlas, Harmonizome

Up-regulated genes (226):
DRC7 ALLC DPPA3 FGF7 GADD45GIP1 NOX3 NFAM1 CLCNKB MYLK4 LOC124904542 CAPN14 CPA1 LCN15 LMOD1 NFE2 OR2L2 AANAT DDX60L WDR31 AHNAK2 MEIOSIN UQCC4 SLC26A9 CELF6 KCNMB1
VMP1 UTS2B ATP5IF1 GPD1 ART4 SPAG8 SLC9A2 OR6A2 CLPSL2 DRD3 CYP26A1 HCFC2 MSMP C1orf56 MMP28 CEBPA LRRC36 ALDH6A1 FAM43B TFAP2A WDR93 EFNB3 NANOS3 NAT16 GJA9
MRPL53 KIAA1755 AGT SERTM1 DLK1 PROKR2 FGF20 OCSTAMP RIMKLA CASQ1 KLK7 BDKRB2 GOLGA8N FBXO39 HBA2 RAB36 PCDHAC1 GPRC5D PAX5 NPM3 CHRFAM7A RTL5 CYP2A13 CFAP61 ZNF679
SAMD8 PGA5 NOMO2 MB TDRD1 ANKRD55 RRH CFAP100 PRH2 ADGRE3 RPS25 TTLL10 PIWIL1 ARSI TRIM7 FGF4 ELAVL4 SLC2A7 SCARB1 WBP2 PLA2G2C CHRNA2 TULP2 CCDC171 CSTL1
SP140L OR2A14 ALOX15 BTNL9 COL6A6 TBXT MYO1A FMO2 SMAD6 GNB1L MYLK2 UNC45B HEY1 NKD2 ADTRP GNAI1 CDHR4 SPATA31F3 TACR2 LXN ADGRL3 ZNF706 BSPRY CXCR5 ST6GALNAC2
PPM1M PDCD1 NPIPB15 PPP1R16B GRAP2 LRRC53 ARFGEF1 TEX19 GNA15 GHITM SPINK9 C21orf58 ZNF764 CSTA INHBC ZNF22 CCL27 HS2ST1 GALP EFCAB12 OR2B6 PRAG1 C1QTNF9B CNDP1 DCAF4L1
OR56A1 TCIRG1 SNTN CRYBA1 NXNL1 TBC1D10C PRSS54 ZNF90 MYO16 ORM1 OPRL1 ITGA6 CDH6 CFAP276 CSMD3 BTNL8 CNTNAP4 HES4 GJA5 CCDC121 OR4D1 CLRN2 DDX43 DRC2 SLCO2A1
CCL5 LY6S ALPL COX8C ZNF560 TTLL8 SPACDR USP50 REN BRINP3 LIPF RO60 TMPRSS11D CD53 MIA GLS ZNF98 PDE2A NEU4 SRGN TBXA2R AHSG TNFSF4 ROBO4 GATA4
DUSP26 CATSPERD C13orf46 HTR2A TRIM15 HLA-DPA1 IL11 KLLN SLC34A2 MAN1C1 STK10 PODNL1 NMUR1 NME8 ST6GALNAC1 ETV3L MYADML2 CYP4X1 MYO9B EPHA5 PRR35 TNFSF10 RLN1 SPAG6 GGTA1
ELAC1
